Set: Hearing loss dominant homepage hereditary, PMC6440668 (Table2)
Species: Homo sapiens
Database: Enrichr library Table Mining of CRISPR Studies
Study: PMC6440668
Set type: hits from tables of published CRISPR screens

Genes (41):
- EYA4 (EYA transcriptional coactivator and phosphatase 4)
- GJB2 (gap junction protein beta 2)
- POU4F3 (POU class 4 homeobox 3)
- TBC1D24 (TBC1 domain family member 24)
- CEACAM16 (CEA cell adhesion molecule 16, tectorial membrane component)
- MYO1A (myosin IA)
- MYO6 (myosin VI)
- GJB6 (gap junction protein beta 6)
- WFS1 (wolframin ER transmembrane glycoprotein)
- GJB3 (gap junction protein beta 3)
- CRYM (crystallin mu)
- DSPP (dentin sialophosphoprotein)
- GSDME (gasdermin E)
- SLC17A8 (solute carrier family 17 member 8)
- COL11A1 (collagen type XI alpha 1 chain)
- CCDC50 (coiled-coil domain containing 50)
- NLRP3 (NLR family pyrin domain containing 3)
- TJP2 (tight junction protein 2)
- LMX1A (LIM homeobox transcription factor 1 alpha)
- ACTG1 (actin gamma 1)
- TNC (tenascin C)
- MIR96 (microRNA 96)
- DIAPH1 (diaphanous related formin 1)
- SIX1 (SIX homeobox 1)
- COCH (cochlin)
- TECTA (tectorin alpha)
- HOMER2 (homer scaffold protein 2)
- COL11A2 (collagen type XI alpha 2 chain)
- MYH14 (myosin heavy chain 14)
- CD164 (CD164 molecule)
- MYO7A (myosin VIIA)
- KITLG (KIT ligand)
- GRHL2 (grainyhead like transcription factor 2)
- TMC1 (transmembrane channel like 1)
- OSBPL2 (oxysterol binding protein like 2)
- IFNLR1 (interferon lambda receptor 1)
- MCM2 (minichromosome maintenance complex component 2)
- KCNQ4 (potassium voltage-gated channel subfamily Q member 4)
- MYH9 (myosin heavy chain 9)
- P2RX2 (purinergic receptor P2X 2)
- PTPRQ (protein tyrosine phosphatase receptor type Q)
